Organism: Homo sapiens
Source: Enrichr library RummaGEO DrugPerturbations 2025
Set type: genes differentially expressed after treatment with a drug or compound
Resource: https://rummageo.com/

Up-regulated or higher (1296):
FAM20A, UGT1A4, CBX6, ZBTB47, FOXO4, QPCTL, PF4, ZER1, ADORA1, ZNF43, YJEFN3, CPA1, NDP, PTGR3, COL5A2, TNFSF18, TMEM156, TSR2, SMIM29, CXCL16, BMP7, NTS, PRKAA2, TRIM66, EPHA10,
DCDC2, HLA-DRB5, LYNX1, XYLB, TMEM184A, BRINP1, AQP3, COQ8A, FCRLB, GPSM1, HSD3B2, LRTM2, CACNG6, BRD9, HILPDA, CFTR, APBB3, KCNQ2, NXPE4, AKNA, RAB27A, VWDE, CNTNAP1, TARS3, ADARB1,
KIF12, FOSB, PHC2, ELP2, DIRAS3, LYPD6B, GIPC3, ADAMTS13, IGFBP7, SERBP1, GPT, HNRNPA1, GLDN, SCARA3, FAAP24, ATF7IP2, NOX3, WWC3, CPNE9, TRIB1, SCAP, NLGN2, ATG9B, CPNE7, ASPNAT,
RAB40A, ATG16L2, GREM1, RFX2, UTP14A, FAM219A, EVC, FBXL16, GATA6, GCNT1, DIPK1B, PDE1A, C1GALT1C1, NISCH, CCDC78, COL6A1, EFNA5, HNRNPD, TEX101, KIFC3, TCF7L2, PRSS21, BRIX1, GJA3, ARHGAP33,
CCT5, PDGFRA, MTMR10, TMEM132A, C1QTNF7, MATN2, ATPSCKMT, TMEM131L, EGR4, TMEM158, ANPEP, RAB43, TRIT1, DEPDC7, ASB5, HCN1, ATP5F1A, DEAF1, RBFA, KCNAB2, HMGN5, SERPINA6, SLC29A2, PDE4A, DACT2,
LDB2, FLNC, NIPSNAP3B, ZKSCAN7, ATPAF1, ZNF732, SYCP2, TSPAN6, CEP78, COL3A1, H2BW2, USP19, C9orf40, IGFBP2, HAS2, NFRKB, CD247, ENTR1, GATD1, CDKL4, CSF1, PCP2, SNTB1, LANCL2, HPCAL1,
VCP, NUDT19, RBM3, PYROXD2, PPP1R1C, GGT7, PRDM15, ILDR2, TPPP3, C4B, CLCN2, CILP2, FAM81A, LUZP2, SLC4A2, ARHGEF39, OTUB2, PLEKHA4, HSPA2, OR2T8, ZNF90, RBM20, NOVA1, MARCHF3, CREB3L3,
NAAA, HOXC4, DUSP2, CAMK2B, FOS, SDK1, CCDC102B, SEMA6B, PKDCC, TPST2, ICAM1, GNG14, VCF2, B4GALNT3, EDARADD, SEMA3G, MYC, TBC1D20, FOXP1, RORB, ANXA10, PGLYRP3, GFRA3, PPRC1, NPIPA3,
LFNG, CMTM3, DNAJB12, ABCD1, ELAC2, TPCN1, CHPF2, LPCAT1, F2RL3, ELMOD1, GPC2, RIMKLA, NT5C3B, AMOT, FSD1, ZNF257, F8A2, LCNL1, ZCCHC3, NEURL4, CPZ, CHST7, PRELID3A, RASL10B, CERS4,
MPV17L, ATAD3C, L3MBTL2, CRACR2A, SNAI1, GFI1, RCOR2, ARFIP2, CADM1, RBPJ, GOLGA8S, KLRF1, MLKL, ITGB5, PAEP, TMT1A, PLP2, TMEM179, RINL, CAMKV, PRSS2, RNASEH2A, DOK7, ADGRE5, GASK1B,
ZNF516, FAM9B, TFR2, LENEP, NHSL2, ARMC9, HBE1, ADGRL1, HEMK1, HES7, FBXL13, VSX1, SARDH, MAOA, ST6GALNAC6, HOXA9, FAM216A, SLC37A4, CHAF1B, SERPINF1, SEMA3B, HAUS5, RIBC2, STAB1, DPH5,
SBSPON, SPATA16, PDZD7, ATP13A2, VHL, CENPV, AHDC1, LHX2, DMPK, PLEKHG4, TMPRSS2, LTBP3, NRIP3, TBX2, MRC2, LAMP5, GOLGA7B, EVL, AK8, MAMDC4, ZNF85, MAST3, MLC1, FIBIN, GRIA1,
LRRC8E, DKK3, DNAJC12, DNMT3L, TRPM2, MTURN, LIAS, HAUS1, PSAT1, GRB10, NFATC1, ALDH1B1, REPS2, SELPLG, SIX3, CPAMD8, TTC28, NETO2, TTC39C, ANO7, STEAP3, COL12A1, DIO2, NREP, CD163L1,
VWA1, GPR88, MAGED4, OLR1, NPPB, KIF5C, RUNX3, INPP5J, ZNF883, AMPD2, PDHB, DNM1, TBX3, PRICKLE2, PTGER2, LETM1, TGFBR1, SLC6A8, TLCD3B, ASTL, CORIN, SLC38A5, XKR6, STOM, NPW,
MAPKAPK3, KATNB1, STRA6, BMERB1, CSPG5, LGALS12, OLFML2A, MRGPRD, PVR, SMPD3, DHX30, POSTN, EBF3, SLC17A9, ANGPT4, CHRNA9, NSUN4, GAA, ATXN7L2, MINDY4, COL14A1, ELAPOR1, RAB9B, GSTM1, GBX2,
NCS1, UTS2, SERP2, MXI1, MPP2, PEBP1, F8A3, IL17RD, SRPX, ARHGEF1, LAIR2, ARAF, TSHZ3, KIZ, AK4, SIAE, LRFN1, STK32B, PRPS1L1, FOXL2, TNN, RFLNB, EPHB6, PLIN4, GAGE2A,
SH3TC1, C2CD2L, CNNM1, CIMAP1D, ZDHHC1, CXXC1, RAB7B, ABCB7, TFPI, ARL9, PGGHG, SPANXA2, CHRM3, CPA4, TFDP2, GNG4, PTPN7, ANAPC7, ZNF671, ATP2B4, COBL, LDHA, BCL11B, FHL5, CARNS1,
MYH3, PTGR2, NUP210, SCARB1, LRRTM4, ZNF121, CNDP2, OMA1, ADAMTS14, ARID3A, LRP3, DMBT1, DOC2A, BRSK1, GOT2, PTGS1, SCD, SMC1B, PPP3CA, ZCCHC18, CENPH, ZNG1A, GLT8D1, ANAPC2, DBNDD1,
ANKRD30B, ZMIZ2, EDC4, GNG10, SRGN, RPE65, ZNF589, TSPYL2, SPARC, ANGPTL4, PRICKLE3, LHX6, CA9, EPDR1, ECPAS, ATP6V0A4, AK5, ERICH5, UBE2R2, C1QTNF1, MEIS3, PCOLCE2, CHST1, RETREG1, LRFN3,
ZNF625, SLC12A7, PSAPL1, KCNQ1, ARNT2, SPANXB1, TSPAN8, CDIP1, RASD2, PLXNA3, SELENON, TNS2, NDRG4, KLHDC8A, TAC4, KCNH4, FAM133A, RBMS3, HOXB9, BCL3, TMEM218, ACTR8, CYB5A, PEAK3, NLRP11,
AZIN2, TMEM8B, ATRNL1, COLEC10, PTPN20, CDH6, UBE2K, SYT12, OSR1, SLC19A3, MFSD2A, CBR4, NES, THOC1, WDR77, TPPP, DLL3, RIN3, PGAM4, CDCA7L, PTGR1, DPYSL3, ANKRD18B, GSTM4, ADGRE2,
STK4, ITGA2B, NCAM1, EBF4, VGF, TKT, CPOX, NEK6, NRSN2, FXN, PAFAH1B2, TBX15, SLC26A6, NEUROD2, TMEM132D, PDIA2, LRRC56, QSOX2, C1QBP, SMARCD3, NTNG2, POLR3G, GRIK5, PROM1, EXOSC2,
ACACB, RERG, AS3MT, CPXM2, GIGYF1, GAS7, UBE2D4, IL27RA, SLC25A22, FBRSL1, CHDH, PER1, CAST, ADGRB2, NAT8, PROS1, APLN, B4GAT1, PALD1, MYOM1, PIM2, ABCA2, GLB1L2, TENT5C, FOXRED2,
BIRC7, NACAD, AOPEP, GPC1, GXYLT2, RNF43, DPEP2, PDF, HLA-DMB, RRAGD, RAB3A, DENND1A, VWA5A, CDKN2B, TFF3, GNPDA1, KIRREL3, GPR15, DEMA1, DRD1, TMEM200A, ANKRD18A, HTR2B, SMOX, CUTC,
FDCSP, DPH6, TSC1, ICAM5, TMEM185A, CAMKK1, OGFOD3, SMARCA4, SLC27A2, MCOLN2, UGT1A6, BRD3OS, MLLT11, CYTH4, ADAMTS12, WT1, SHISAL1, ING5, B3GAT1, BEND5, NAA80, LGI3, PHF21B, NSMF, POPDC1,
SMIM31, WDR5, ST18, ZSCAN5A, RORA, CX3CL1, SPATA4, FAM156A, EFEMP2, CRMP1, IFRD2, SMYD5, INSR, LRRC14, CNKSR3, GYG2, DUSP12, CACNA2D4, ANKH, GPN3, APBB1, DNAAF11, NRG2, PTPN23, MEN1,
URI1, CTIF, CCDC3, COPS3, IGSF9, APCDD1L, CBX2, HOXA1, RAB40AL, ACSS1, UNG, TLE3, CST4, ZDHHC11, MAPKAP1, NUDT16, DLC1, ZAN, NOP56, PROCR, TNFRSF1B, DRC4, CYSLTR2, PLAAT5, GSTT1,
TMEM44, DOT1L, TYK2, FOXC2, HSF4, ZNF490, RFT1, RAB36, FBXL8, GREB1, SPA17, CLUH, P2RX6, MYRF, JAZF1, RECK, CSGALNACT1, IRX5, HTR6, P4HA1, CARD9, ANXA1, PRRT2, MLLT3, LSP1,
GLIS1, DNAJC25-GNG10, SLC6A20, CREB3L1, H3C7, C17orf58, COLGALT1, MAP7D2, RPUSD4, RAB6B, TPM2, KAT2A, MARCKS, KLF9, SPTB, QPRT, TMEM94, ANKLE1, NICN1, RIPOR1, RBM15, HOXA11, CD276, RIPOR3, RALGPS1,
PARP16, USP20, CTHRC1, GFOD2, NKD2, TRIM59, SEMA4D, COL5A3, AMIGO1, RAB11FIP3, NUBPL, F2RL2, SSTR1, CMBL, CISH, ELOVL2, NUP210L, IP6K2, VPS26B, MT1M, GKAP1, TATDN2, CLASP1, CDK18, IL17D,
PLPPR2, GBGT1, DPH2, PPT1, TAMM41, ICOSLG, TM4SF4, LRGUK, PTGFRN, SPATA22, KLRC2, CEACAM18, C1QL1, CHD3, TSHZ2, FOXO6, APPL2, HSPB8, SIX2, RALGDS, PGAP2, C21orf58, MANEAL, FOXA3, ITIH4,
SCUBE1, KIF26A, AASS, SGSM2, PODXL2, MB, RNF24, RTN4RL1, CFAP65, MAP3K7CL, METTL16, LTBP1, ODAM, TRMT10B, HLX, RIPPLY1, OR52A1, GAREM2, SYNPO, SLC16A10, HOXB6, GRAMD1A, ASIC1, SOX8, SPOCK1,
DNALI1, RASL11B, ITPRIPL1, P4HA2, PGK1, MGARP, ADAMTS15, LIAT1, SMIM3, APOE, SETD4, SFRP4, PYGL, ADAMTS10, DEPTOR, ZNF660, GNL3, PPP1R14A, SEZ6L2, NR6A1, DDC, CDC25B, TBC1D3D, MAGED4B, B4GALNT1,
FHOD1, HOXA3, GRIK4, COL24A1, LOC102724023, HOXC8, ADAMTSL4, RTN4RL2, PANX2, SMTNL2, KRABD3, SYN1, SEPTIN6, MMACHC, CDKN2A, RGS1, SRC, BRME1, TGIF2, SLC29A1, RBM38, P3H1, EGR3, RGS16, FAM78B,
GJA1, UBA1, INSM1, ZNF557, C9orf85, RNF220, KEL, TMEM98, GALNT18, MSI2, ALPK2, RGS2, HDAC8, NME5, MAN2C1, LZTS3, RBM6, COL7A1, NME1-NME2, CMKLR1, MSI1, IGFBP5, GCFC2, PLCB1, ZNF202,
TRUB2, TYRP1, MATCAP1, TSNARE1, SPINK4, ADRA1D, ZNF704, HNRNPM, CD74, ZNF276, PROC, POLR1E, HSPA12B, CRTC1, PLXDC2, FLT3, MRPS27, MAGI1, ACAD10, LIPK, HTR7, SMIM44, CCDC80, C9orf43, TSPAN7,
TACR1, SARS2, ADGRV1, CP, MUC5AC, DLL1, CACNA2D1, SLC24A3, TFAP2E, EGLN3, ZNF682, INPP5E, SYTL5, LMCD1, ENTREP3, CXXC5, APOC1, CFI, ZNF385D, OR5P3, FOXN4, TUBB4A, EXOSC6, PARD6G, MARCKSL1,
BRSK2, TRPV6, SLC25A5, PPP1R3C, HSPA4, VASH1, SCN10A, MEOX2, GABRG2, STK40, AGMAT, ACTMAP, C2CD2, PRSS3, LACTBL1, PRKCD, PALMD, PIAS2, CENPP, P4HA3, B4GALT2, GATB, TMEM63C, ZNF716, ARRB2,
FCHO1, CHST14, MAGEB17, KCNA2, EFTUD2, OAF, WNT5A, WDR59, PARS2, PACS1, PLPP4, DHODH, SLC1A7, DCAF8L2, MAP3K10, PCED1B, DYM, PRPF38A, PCYOX1L, RFX1, ODF2, FRAT1, CLPTM1L, MEGF8, MLXIP,
P3H2, SOX12, RABEPK, DHX34, BNIP3, HPDL, SORCS2, METTL21A, CYP19A1, WNT10B, PGAP1, RCN3, FBXO46, UCHL1, CHI3L1, TYSND1, CA12, CST7, CNIH3, SLC43A2, NUTM2G, C19orf12, SLC25A53, SEPSECS, AREG,
MGP, DCPS, RASGRF2, KCNMA1, ANKRD13B, EMID1, RBPMS2, SLC9A5, TMEM31, MAGEH1, SDHA, LPAR3, KATNAL2, LAS1L, AP4B1, ALX4, SHC3, DNAJC22, SEMA3E, SMAP2, OR51B5, MYBBP1A, AIFM1, LOC102724560, NFATC2,
ACVR2B, NBEAL2, BMP5, WARS2, GRPR, CPT2, ADAT2, BCKDHA, PRND, C11orf71, NR1H4, DDI1, WNK2, ADAMTS8, ST3GAL5, FBXO32, LAPTM4B, DCN, MAP6, DUSP9, MYBPH, CHL1, TAS2R1, GALP, ZNF214,
LARGE2, USP2, EPOP, ADAM11, CCDC40, MAFK, PSMF1, VCAM1, DCLK2, AGRN, OLFML2B, C10orf90, ISCA1, TRIM9, DHX37, ALOX5AP, HTRA3, TMEM120B, CLDN10, A3GALT2, FOXD4L3, B4GALNT4, OLFM1, LARGE1, BICRA,
PPFIA4, MXRA7, CYGB, POMT2, CREB5, PLOD1, CCR5, FGFBP2, FAM120C, COL27A1, HESX1, PCSK2, M1AP, STK11IP, MTERF2, CABLES1, DDO, ALDH7A1, SNAPC4, WSCD1, ST6GALNAC4, TRPV2, NFIX, TMT1B, GRK3,
HLA-DPA1, UVSSA, SUMF1, TENM2, RAPGEF4, NEIL1, SLC12A8, HSD11B2, FUOM, QPCT, ZFYVE28, NACC1, KDM6B, C20orf96, MLXIPL, ITGA5, GPR157, FAIM2, PLTP, PCDHA4, SHOC1, ADAMTSL2, ITGA11, HOXA7, ITGA7,
NOPCHAP1, G6PC3, CYP2R1, NCKIPSD, CFAP157, SSTR3, PTGIS, CCDC181, HOXB4, PIF1, SLC19A1, HUS1B, PDE12, SLC28A3, FRAT2, CHRNA5, CACNA2D3, TNFSF4, AK2, PHETA1, TNFSF11, ARHGEF25, ZP4, FAM221A, ZNF677,
SCLY, HOXA10, TK2, PCED1A, C4A, FUS, MAP2K7, MEST, FAM117B, MIGA2, CRLS1, PRUNE2, NPAS1, PDK3, ACCS, KLRK1, MAPT, OR51B4, RPS6KA6, HDAC5, DENND6A, KANTR, DERL3, TBC1D13, MOV10L1,
DHCR24, SCN5A, NUDT11, LGSN, IER3IP1, CCDC152, PRDM5, SIAH3, PRSS58, CTDP1, PON3, ABLIM3, CCDC180, MRRF, ZNRF1, AKR1E2, WLS, MLLT1, CFAP61, COL1A1, SLC25A14, RFLNA, FASN, CYP4V2, ZNF503,
FBXO17, GTPBP3, DSEL, HOXA2, COX15, BMP8B, TMOD1, TWNK, PDLIM4, SCRIB, ACOX3, GNG2, ASTN2, PROSER3, CERCAM, DDX51, ULBP3, UST, CCNO, TMEM201, BHLHE41, TMSB15C, ACAA2, ZNF486, MKRN3,
TIMM21, KCNH2, CDKN1C, LRMDA, RPL9, DMAC2, IMPDH1, GATA4, TBKBP1, HDHD2, PFKFB4, IGFBPL1, CALHM6, ERVMER34-1, TBL1X, FSTL4, DDX18, C10orf67, BEGAIN, HNMT, RRAD, MEX3A, CLIC6, ALG13, EEF1A2,
INTS1, KIRREL2, GKN1, TBC1D24, SLC29A4, SFRP5, SLCO2B1, PDE3B, MDH1B, EGR1, BCHE, RNF157, AADAC, ENG, MEGF10, GLMN, STXBP5L, GALNT14, ATP1A3, RRP12, NTF3, SFXN3, C3orf80, AJM1, RBM14-RBM4,
TGFB1, MYOM3, CLDN2, LORICRIN, BMP1, NT5DC2, RAB33A, SAPCD2, MAG, NRARP, P2RX5, AKR1B10, FKBP10, SLC45A1, CRISP3, EPHA5, MORC4, TMEM59L, ULK1, GAP43, SLC22A23

Down-regulated or lower (839):
A2ML1, AADAT, ABCB11, ABHD16A, ACE, ACKR3, ACP7, ACTR3C, ACVR1C, ACVRL1, ADAM23, ADAM28, ADAM8, ADAMTS1, ADAMTS17, ADGRF1, ADGRF4, ADGRL3, ADH1C, ADIRF, ADM2, ADRB2, ADTRP, AFAP1L1, AGPAT1,
AGR2, AKR1C1, AKR1C2, AKR1C3, ALCAM, ALDH1L1, ALDH3A1, ALDH3B1, ALOX5, ALPG, ALPP, ALS2CL, ALX1, AMTN, ANKRD1, ANO1, ANXA3, ANXA8L1, AP1M2, AP3B2, APCDD1, APOBEC3G, ARAP3, ARHGAP20, ARHGAP27,
ARHGAP30, ARHGDIB, ARHGEF2, ARHGEF37, ARK2C, ARMCX2, ARPC2, ASAH1, ASNS, ATF6B, AUTS2, B2M, B3GALT4, B3GNT3, B3GNT7, BAG6, BARX2, BATF2, BCAT1, BCL11B, BCL2L1, BDNF, BICDL2, BIK, BIRC3,
BMP2, BMPR1B, BORA, BPI, BSPRY, BTBD6, BTC, BTG3, BUB1B-PAK6, C16orf54, C1orf115, C1orf116, C6orf15, C6orf47, C6orf62, C9orf152, CA2, CACNB3, CADM2, CADPS2, CALB1, CAMK2N1, CAVIN2, CBY2, CCDC69,
CCDC90B, CCL20, CCL5, CCRL2, CD180, CD24, CD4, CD82, CDA, CDC42EP4, CDC50B, CDH11, CDH15, CDH23, CDH5, CDKL2, CDPF1, CDYL2, CEACAM1, CEACAM21, CEACAM5, CEACAM6, CERKL, CFAP251, CFAP299,
CFB, CGB5, CHAC1, CHEK2, CHGB, CHMP4C, CHRM4, CHST4, CHSY3, CLDN23, CLDN7, CLIC5, CMPK2, CNRIP1, COL17A1, COL4A1, COL6A2, COL8A1, CORO1A, CORO2A, COX6B2, COXFA4L3, CPPED1, CRABP2, CRACDL,
CSF2RA, CSPG4, CSRP1, CTSE, CTSH, CTSS, CXCL1, CXCL10, CXCL11, CXCL12, CXCL3, CXCL5, CXCL8, CXorf49B, CXXC1, CYB5R2, CYP24A1, CYP27C1, CYP2J2, CYP4B1, CYP4F12, CYP4F3, DAAM2, DAPP1, DBNDD2,
DCLK1, DCLRE1C, DCUN1D2, DDAH2, DDIT4L, DDX60L, DENND1C, DENND2C, DGKA, DHRS9, DHX58, DLC1, DLX5, DMD, DNAH3, DNAI3, DNER, DOC2B, DPF3, DRAXIN, DRD2, DRGX, DSC3, DSCAM, DSCAML1,
DTX3L, DTX4, DUSP10, DUSP4, DYNLRB2, ECSCR, EDA2R, EDAR, EDNRA, EHF, ELAC1, ELF3, EML1, ENPP5, EPN3, EPPK1, EPS8L3, EPSTI1, ERAP2, ERBB3, ERG, ERN2, ERP27, ESAM, ESM1,
ESR2, ESRP1, ETV7, EVI2A, EZR, F5, FADS2, FAM110C, FAM25G, FAM43A, FARP1, FBLN5, FBXO39, FBXO6, FBXO7, FES, FGFBP1, FGFR2, FGR, FLII, FLRT2, FMOD, FOXE1, FOXJ1, FST,
FSTL5, FUT1, FUT3, FXYD3, FXYD6-FXYD2, FYB1, FZD4, FZD8, FZR1, GABRP, GABRQ, GALNT12, GALNT5, GAS6, GAST, GCNT2, GDA, GDF15, GJA5, GJB3, GJB4, GJB5, GLMN, GLRB, GMPR,
GNA15, GNGT2, GOLT1A, GPR132, GPR153, GPR160, GPR39, GPR68, GPR87, GPSM3, GPX3, GRHL2, GRHL3, GRTP1, GSDMC, GTF2H4, GUCY1B1, H2AC4, H2AC6, H2BC12, H2BC4, H2BC5, H3C7, HACD4, HCLS1,
HDAC9, HEPHL1, HERC6, HES2, HEY1, HFE, HHLA1, HKDC1, HLA-E, HOOK1, HOXB13, HOXC11, HRNR, HS3ST1, HSD11B1, HSD17B8, HSD3B7, HSH2D, HSPA1A, HSPA1B, HTR1D, ICA1, ICAM2, ID1, ID3,
IDI1, IDO1, IER5, IFI27, IFI44, IFI44L, IFIH1, IFIT1, IFIT2, IFIT3, IGFL1, IL10RA, IL18R1, IL1A, IL1B, IL1R2, IL1RN, IL20RA, IL20RB, IL2RG, IL33R, ILDR1, INAVA, ING1, INHBE,
INPP1, INTS6L, IRF6, IRF7, IRF9, ISL1, ISL2, ITGA9, ITGB2, ITGB4, ITGB6, ITGB7, ITM2A, ITM2B, IVL, JAM3, JDP2, JPH2, KANK4, KCNG1, KCNJ2, KCNK1, KCTD14, KDF1, KIAA0040,
KIAA1755, KIF1A, KIF6, KISS1, KLF5, KLHDC7A, KLHDC7B, KLK10, KLK11, KLK6, KRABD1, KRT14, KRT17, KRT4, KRT5, KRT6A, KRT6B, KRT81, KRT9, KYNU, LAD1, LAMA4, LAMB3, LAMP1, LAMP3,
LBX1, LCK, LCN2, LETM2, LGALS9, LGALS9C, LGMN, LGR6, LIF, LIMS2, LMO2, LNX1, LOC100288966, LOXL1, LPAR1, LPAR5, LRATD1, LRRC61, LRRC71, LRRC75A, LTB, LUM, LY6D, LY6K, LYPD1,
LYPD2, LYPD3, LYZ, MAB21L4, MAGEB6, MAL2, MALL, MAP3K8, MAPK13, MARCHF4, MARVELD3, MBNL3, MBOAT1, MCF2L, MCOLN3, MCTP1, MDGA1, MEAK7, MEDAG, MEF2C, MELTF, MFAP2, MFAP3L, MFAP5, MGLL,
MICB, MILR1, MISP, MKX, MMACHC, MMEL1, MMP12, MMP13, MMP14, MMP2, MMP28, MOCS1, MPZL2, MSLN, MST1R, MSX2, MTAP, MTSS1, MUC16, MUC20, MUCL3, MX1, MX2, MXRA8, MYEOV,
MYH14, MYH16, MYL2, MYO5B, MYO7B, MZT1, NAP1L2, NAP1L3, NAXD, NCCRP1, NCF2, NDUFC2-KCTD14, NECAB2, NECTIN3, NECTIN4, NEURL1, NIBAN1, NID2, NINJ2, NIPAL4, NKX2-5, NKX6-1, NKX6-3, NLRP3, NMNAT2,
NPRL3, NRCAM, NRG1, NSG1, NSUN7, NT5C3A, NT5E, NTN1, NTRK1, NUP62CL, NXPH2, NXPH3, OAS1, OAS2, OASL, OLIG2, ONECUT2, OR4C6, OSCAR, OTOP2, OVOL1, OVOL2, OXTR, P2RY1, P2RY2,
PADI1, PBX2, PCDH1, PCDH18, PCDH20, PCDH9, PCDHA11, PCDHA12, PCDHB3, PCDHGA10, PCDHGA7, PCK2, PCLO, PCSK1N, PCSK9, PDE1B, PDE2A, PDGFA, PDZD2, PDZK1IP1, PEAR1, PELI2, PERP, PHACTR3, PHETA2,
PHEX, PI3, PIK3CG, PIWIL1, PKIA, PLA2G4F, PLA2G7, PLA2R1, PLAGL1, PLB1, PLCD3, PLSCR1, PLXNA2, PMEL, PMEPA1, PMP22, PORCN, POTEI, POU2AF3, POU2F3, PPARGC1A, PPFIBP2, PPM1E, PPP1R15A, PPP1R18,
PPP2R2C, PPT2, PRAME, PRDM8, PRKCG, PROM2, PROSER2, PROX1, PRR15, PRR18, PRR29, PRSS22, PRSS8, PSCA, PSD4, PTAFR, PTK6, PTN, PTPN6, PTPRH, PTPRR, PTPRS, PTTG1IP, PYCARD, RAB25,
RAB38, RAB39B, RAET1L, RALB, RAPGEF3, RASGRF1, RBBP8NL, RBM11, RBP1, RENBP, RET, REXO2, RGMA, RGPD1, RGS22, RGS9BP, RHOD, RIGI, RIMKLB, RIPK3, RNASE1, RNF217, ROBO1, RSAD2, RSPO3,
RTP4, S100A14, S100A9, S100P, S1PR1, SAA2, SACK1A, SAMHD1, SARM1, SCAND3, SCEL, SCGB3A1, SCN2A, SCNN1A, SDC1, SDCBP2, SDCCAG8, SEC14L2, SEC16B, SECTM1, SELENOP, SELL, SERINC2, SERPINA3, SERPINB2,
SERPINB5, SERPINB7, SERPINB8, SERPING1, SERPINI1, SESN2, SESN3, SH2D1B, SH2D3A, SH3RF3, SHOX2, SHROOM4, SLAIN1, SLAMF7, SLAMF9, SLC13A3, SLC15A1, SLC16A14, SLC16A2, SLC1A4, SLC22A15, SLC22A3, SLC25A37, SLC37A1, SLC37A2,
SLC44A2, SLC44A5, SLC48A1, SLC52A3, SLC6A14, SLC7A3, SLC7A7, SLCO1B1, SLCO1B3, SLCO1B3-SLCO1B7, SLFN13, SLFN5, SLPI, SLURP2, SMAD4, SMAD9, SMAGP, SMIM22, SMIM34, SMOC2, SNAI2, SOD3, SORBS2, SOSTDC1, SOWAHB,
SOX21, SOX5, SP100, SPATA18, SPDEF, SPECC1, SPINT2, SPNS2, SPOCK3, SPON1, SPON2, SPRR1B, SPRR2A, SPRR3, SRPX2, ST14, ST6GALNAC1, ST6GALNAC3, STAT2, STC2, STEAP1, STING1, STK24, STS, STX11,
STXBP6, STYK1, SULF1, SULT1A4, SULT1C4, SUSD2, SUSD5, SYNE1, SYT14, SYT15B, SYT16, SYTL3, TACSTD2, TBC1D2, TBX20, TC2N, TCF19, TCIM, TCN1, TCN2, TEX30, TGFBI, TGFBR3, THNSL2, TIMP3,
TINCR, TJP3, TMC5, TMC7, TMEM125, TMEM132B, TMEM139, TMEM163, TMEM169, TMEM171, TMEM40, TMEM50B, TMEM71, TMEM92, TMPRSS3, TNF, TNFSF13B, TNFSF15, TNFSF9, TNNI3, TNNT2, TOGARAM2, TOX2, TOX4, TPD52L1,
TPK1, TRAM1L1, TRHDE, TRIM16, TRIM22, TRIM26, TRIM29, TRIM39, TRIM40, TRIM69, TRIOBP, TRPC4, TSPAN1, TSPAN12, TSPAN13, TSPAN15, TSPAN2, TSTD1, TTC22, TTC29, TTC39B, TTC9, TUBB, UGT8, UNC5B,
UPK2, UPK3B, USP18, USP51, VANGL2, VAV1, VEGFC, VEPH1, VGLL1, VSIG2, VSNL1, VSTM5, WARS1, WNT10A, WNT11, WNT16, WNT7A, XAF1, XBP1, XKR5, XYLT1, ZBED2, ZBP1, ZBTB46, ZFP3,
ZNF185, ZNF280A, ZNF287, ZNF311, ZNF415, ZNF488, ZNF502, ZNF513, ZNF549, ZNF572, ZNF582, ZNF596, ZNF785, ZNF804A

Gene set: GSE202434,GSE202438 9 V 14 TALAZOPARIB HUMAN
Study: GSE202434, GSE202438
